crizotinib_NCI-H2347
Homo sapiens, Harmonizome dataset Tahoe Therapeutics Tahoe 100M Perturbation Atlas

crizotinib perturbation in NCI-H2347 cell line (Tahoe Therapeutics)

Set type: drug perturbation
Association: gene-drug perturbation associations by differential expression of gene following drug perturbation
Measurement: gene expression by RNA-seq

Increased expression (100):
- NDRG1 (N-myc downstream regulated 1)
- FNDC3B (fibronectin type III domain containing 3B)
- PTK2 (protein tyrosine kinase 2)
- HSP90AB1 (heat shock protein 90 alpha family class B member 1)
- MYH9 (myosin heavy chain 9)
- ZNF292 (zinc finger protein 292)
- PABPC1 (poly(A) binding protein cytoplasmic 1)
- NPM1 (nucleophosmin 1)
- CTNNB1 (catenin beta 1)
- NAMPT (nicotinamide phosphoribosyltransferase)
- NAV2 (neuron navigator 2)
- RYBP (RING1 and YY1 binding protein)
- DTNA (dystrobrevin alpha)
- FHIP1A (FHF complex subunit HOOK interacting protein 1A)
- SLC5A3 (solute carrier family 5 member 3)
- EEF2 (eukaryotic translation elongation factor 2)
- PPARD (peroxisome proliferator activated receptor delta)
- MYO5B (myosin VB)
- MEF2A (myocyte enhancer factor 2A)
- PCBP2 (poly(rC) binding protein 2)
- MSN (moesin)
- ABTB2 (ankyrin repeat and BTB domain containing 2)
- AKAP13 (A-kinase anchoring protein 13)
- OCLN (occludin)
- HNRNPA1 (heterogeneous nuclear ribonucleoprotein A1)
- FHIT (fragile histidine triad diadenosine triphosphatase)
- HIVEP2 (HIVEP zinc finger 2)
- MGAT5 (alpha-1,6-mannosylglycoprotein 6-beta-N-acetylglucosaminyltransferase)
- TBL1XR1 (TBL1X/Y related 1)
- MAL2 (mal, T cell differentiation protein 2)
- RAP2B (RAP2B, member of RAS oncogene family)
- CCNL1 (cyclin L1)
- DSPP (dentin sialophosphoprotein)
- APLP2 (amyloid beta precursor like protein 2)
- EZR (ezrin)
- ST14 (ST14 transmembrane serine protease matriptase)
- TPM3 (tropomyosin 3)
- HSPA8 (heat shock protein family A (Hsp70) member 8)
- VGLL3 (vestigial like family member 3)
- MYO6 (myosin VI)
- USP3 (ubiquitin specific peptidase 3)
- PPP1R15A (protein phosphatase 1 regulatory subunit 15A)
- MACC1 (MET transcriptional regulator MACC1)
- TOP2A (DNA topoisomerase II alpha)
- NPTN (neuroplastin)
- FXR1 (FMR1 autosomal homolog 1)
- DYRK1A (dual specificity tyrosine phosphorylation regulated kinase 1A)
- ARRDC3 (arrestin domain containing 3)
- ANXA11 (annexin A11)
- SLC2A1 (solute carrier family 2 member 1)
- FTH1 (ferritin heavy chain 1)
- SNX9 (sorting nexin 9)
- SSBP2 (single stranded DNA binding protein 2)
- RPL14 (ribosomal protein L14)
- KIAA1217 (KIAA1217)
- B4GALT5 (beta-1,4-galactosyltransferase 5)
- ELF3 (E74 like ETS transcription factor 3)
- VEGFA (vascular endothelial growth factor A)
- PACSIN2 (protein kinase C and casein kinase substrate in neurons 2)
- EIF4G2 (eukaryotic translation initiation factor 4 gamma 2)
- ZFAND3 (zinc finger AN1-type containing 3)
- GLS2 (glutaminase 2)
- PGBD5 (piggyBac transposable element derived 5)
- RPS12 (ribosomal protein S12)
- AHDC1 (AT-hook DNA binding motif containing 1)
- ANO6 (anoctamin 6)
- RAB11FIP1 (RAB11 family interacting protein 1)
- RPL3 (ribosomal protein L3)
- TNIP1 (TNFAIP3 interacting protein 1)
- HNRNPC (heterogeneous nuclear ribonucleoprotein C)
- DNAJC3 (DnaJ heat shock protein family (Hsp40) member C3)
- MSMO1 (methylsterol monooxygenase 1)
- EFNA5 (ephrin A5)
- RPS2 (ribosomal protein S2)
- RB1CC1 (RB1 inducible coiled-coil 1)
- IRF6 (interferon regulatory factor 6)
- HOOK2 (hook microtubule tethering protein 2)
- KHDRBS3 (KH RNA binding domain containing, signal transduction associated 3)
- SUCO (SUN domain containing ossification factor)
- NCKAP1 (NCK associated protein 1)
- MTMR3 (myotubularin related protein 3)
- BRD2 (bromodomain containing 2)
- PLOD2 (procollagen-lysine,2-oxoglutarate 5-dioxygenase 2)
- MCL1 (MCL1 apoptosis regulator, BCL2 family member)
- HNRNPDL (heterogeneous nuclear ribonucleoprotein D like)
- CNKSR3 (CNKSR family member 3)
- DNAJC5 (DnaJ heat shock protein family (Hsp40) member C5)
- SFPQ (splicing factor proline and glutamine rich)
- TXNRD1 (thioredoxin reductase 1)
- UPP1 (uridine phosphorylase 1)
- PTP4A2 (protein tyrosine phosphatase 4A2)
- BNIP3L (BCL2 interacting protein 3 like)
- UBE2E2 (ubiquitin conjugating enzyme E2 E2)
- USP9X (ubiquitin specific peptidase 9 X-linked)
- HNRNPA2B1 (heterogeneous nuclear ribonucleoprotein A2/B1)
- CAMTA1 (calmodulin binding transcription activator 1)
- CREB3L2 (cAMP responsive element binding protein 3 like 2)
- HUWE1 (HECT, UBA and WWE domain containing E3 ubiquitin protein ligase 1)
- DIAPH1 (diaphanous related formin 1)
- ITGAV (integrin subunit alpha V)

Decreased expression (100):
PTMA TMSB10 ACTG1 ITGA2 GAPDH LIMCH1 FTL S100A6 HSPA5 LAMB3 TM4SF1 POTEF FN1 EIF1 TRIO NPEPPS ISG15 HLA-A S100A10 CD2AP IFITM3 SMURF2 ARHGAP29 SOX4 IFITM1
YWHAZ BZW1 RASAL2 ALCAM HSP90B1 GNAS TPM4 BASP1 TPT1 RPL35A SACK1A UBC IFI6 FBXO32 CCND1 EPCAM MBOAT2 IFI27 SH3KBP1 MT2A LMAN1 ARID4B FUT8 IFI16 HLA-B
ARF1 CAVIN1 SLC38A1 WSB1 LAMC2 KCNQ5 RBM25 CSTB P4HA1 KRT7 ANXA2 ATP1B1 AP3B1 RPLP1 FBXL2 RAD21 STRN3 SERPINB1 PGK1 HLA-E SEMA3A ABCA1 H3-3B RPL34 JMJD1C
LY6E S100A9 LOC112694756 HNRNPU SLMAP ITCH PARP14 ABL2 LPP LMO7 FRMD5 ARL6IP1 MYL12A COXFA4L3 TPI1 ZFP36L1 TANC2 BCAR3 CD63 PDLIM5 TMEM263 ASPH RPL8 FLNB RPS29
